Bendamustine_NCI-H2347
Homo sapiens, Harmonizome dataset Tahoe Therapeutics Tahoe 100M Perturbation Atlas

Bendamustine perturbation in NCI-H2347 cell line (Tahoe Therapeutics)

Set type: drug perturbation
Association: gene-drug perturbation associations by differential expression of gene following drug perturbation
Measurement: gene expression by RNA-seq

Increased expression (100):
FN1, POTEF, HSP90AB1, NPM1, HSP90AA1, EEF1A1, DCBLD2, FTH1, MYH9, KRT7, YWHAZ, MAL2, MSN, TPM3, TXNRD1, HSPA8, ASPH, LAMC2, FXR1, TOP2A, BZW1, EIF4G2, HIF1A, HNRNPA2B1, PLAU,
NCKAP1, DSPP, CTSB, RPL3, TBL1XR1, CENPF, SPTBN1, ARF6, CKAP5, RAD21, ZFP36L1, PRKDC, PDIA6, HNRNPA1, CD47, DST, HNRNPDL, APLP2, PEG10, UBC, PCBP2, ADAM9, SET, ARRDC3, MSMO1,
DEK, EIF4H, RPLP0, UBA6, CPNE8, DNAJC5, MATR3, DHX15, CALM2, HSPD1, YWHAG, CCT5, SERBP1, CNBP, ITGAV, CCT6A, ELF3, PTPN11, MKI67, CAPN2, PSMD2, PAPOLA, KRT18, CALR, CD83,
NONO, EIF4G1, HNRNPA3, HDGF, ANLN, CCND1, TUBA1B, EEF2, RPS18, ACSL3, TES, IPO7, UPP1, SERINC1, HNRNPM, CSDE1, SCEL, ADGRF1, RAD23B, BCLAF1, CYP51A1, KRT8, PDIA4, STEAP4, XRCC6

Decreased expression (100):
FTL, TMSB10, PTMA, GAPDH, ACTG1, MT2A, NDRG1, TSC22D2, ZSWIM6, EIF1, LAMB3, RAB7A, RPL35A, IFITM1, IFI27, ARID4B, IFITM3, SAMD4A, IFI6, IGFBP3, GRB10, WSB1, RPL37A, RPS19, KMT2E,
BASP1, EXT1, CSTB, LIMCH1, RPLP2, GNAS, KDM5B, HLA-A, ABL2, RPLP1, RPS29, ARIH1, RPS3, ISG15, FLNB, LPP, BLZF1, RPS8, S100A6, S100A9, MYO1E, RBPJ, IFI16, FBXO32, PLOD2,
TPT1, GOLGA4, LMNA, RPL30, NPEPPS, EGR1, RPL34, FBXO11, RAB1A, ACBD3, SOX4, RPS27, PDLIM5, RBM25, TTC3, HLA-B, ENO2, SPAG9, GPBP1, ZFAND3, RRBP1, PARP14, LOC112694756, ZNF292, ELL2,
USP53, WASF2, KMT2C, NIPBL, TNFRSF10D, RPL19, MCU, RABGEF1, DTNA, RNF213, MICAL3, TMEM165, ERO1A, GOLGB1, G0S2, MDM2, KDM2A, EFNA5, TNFRSF10B, MCL1, NUFIP2, CERT1, RLF, RCOR1, RPL27A
